Organism: Homo sapiens
Source: Harmonizome dataset CMAP Signatures of Differentially Expressed Genes for Small Molecules
Set type: small molecule perturbation
Association: gene-small molecule associations by differential expression of gene following small molecule perturbation
Measurement: gene expression by microarray

Increased expression (100):
COQ7, LIPG, MAPK8IP3, ARHGAP22, CNGB3, BMP1, CA9, CASKIN2, SYDE1, MYRIP, ATP8A2, SLC16A10, KCTD14, RGS10, NTRK2, MX1, KCNS1, ZNF37BP, LPCAT4, ZNF821, TSGA10, SLA, ADAM22, ALDH3B2, FBXO41,
CLIC3, KIR2DL1, VIPR2, MUC7, NUP214, CEND1, GOLGA8A, COL7A1, KDM4B, CXCL5, CDK13, TMC6, ERO1B, KMT2A, SMAD6, HDAC7, LRP1, ONECUT2, SNAPC2, XYLT1, ABHD18, ELK4, PLSCR2, GRIP2, GSTA1,
PML, TMEM231, SAP30, SPACA9, OR12D3, SWAP70, TYRO3, NCR2, EFNB3, EFNB1, TNFRSF25, PRELP, SNCA, RAB6A, TBC1D30, SEMA3D, PRPH, MRNIP, HEMK1, SPHK2, PLK4, ZNF76, HSF2BP, CLIC5, VPS16,
BTBD7, AOC3, ZER1, JHY, ZFHX3, SORBS1, IL20RA, CCNA1, USP34, PLEKHF1, RBMS2, SARM1, LAT2, ITGB3, AOC2, RASL11B, ARPIN, GCNT3, AKAP5, HEXA, KRT8P12, SPDEF, CXCR4, MYO1D, SFTPB

Decreased expression (98):
- TMEM8B (transmembrane protein 8B)
- MFSD11 (major facilitator superfamily domain containing 11)
- KCNN1 (potassium calcium-activated channel subfamily N member 1)
- PARM1 (prostate androgen-regulated mucin-like protein 1)
- KIRREL1 (kirre like nephrin family adhesion molecule 1)
- ABHD17B (abhydrolase domain containing 17B, depalmitoylase)
- CXCL3 (C-X-C motif chemokine ligand 3)
- LIME1 (Lck interacting transmembrane adaptor 1)
- ZFP30 (ZFP30 zinc finger protein)
- C1orf35 (chromosome 1 open reading frame 35)
- IRAK4 (interleukin 1 receptor associated kinase 4)
- RHOBTB2 (Rho related BTB domain containing 2)
- ANP32A-IT1 (ANP32A intronic transcript 1)
- NTF3 (neurotrophin 3)
- OR7E47P (olfactory receptor family 7 subfamily E member 47 pseudogene)
- KRT86 (keratin 86)
- ZNF197 (zinc finger protein 197)
- HNRNPUL2 (heterogeneous nuclear ribonucleoprotein U like 2)
- CENPO (centromere protein O)
- ASH1L (ASH1 like histone lysine methyltransferase)
- GUSBP3 (GUSB pseudogene 3)
- FKBP5 (FKBP prolyl isomerase 5)
- GPRIN2 (G protein regulated inducer of neurite outgrowth 2)
- CSRNP3 (cysteine and serine rich nuclear protein 3)
- B4GALNT1 (beta-1,4-N-acetyl-galactosaminyltransferase 1)
- LOC390998
- TMEM209 (transmembrane protein 209)
- PKD1L1-AS1 (PKD1L1 antisense RNA 1)
- LIFR (LIF receptor subunit alpha)
- ZNF225 (zinc finger protein 225)
- OSR2 (odd-skipped related transciption factor 2)
- RNF126P1 (ring finger protein 126 pseudogene 1)
- MAGEA6 (MAGE family member A6)
- ACKR3 (atypical chemokine receptor 3)
- ADGRF1 (adhesion G protein-coupled receptor F1)
- ZNF446 (zinc finger protein 446)
- SCD5 (stearoyl-CoA desaturase 5)
- SLC29A2 (solute carrier family 29 member 2)
- ELP6 (elongator acetyltransferase complex subunit 6)
- ZNF552 (zinc finger protein 552)
- LIN7B (lin-7 cell polarity scaffold B)
- FLCN (folliculin)
- WNT7A (Wnt family member 7A)
- PRKG2 (protein kinase cGMP-dependent 2)
- CLCN6 (Cl-/H+ antiporter 6)
- VGF (VGF nerve growth factor inducible)
- STEAP4 (STEAP4 metalloreductase)
- ZNF415 (zinc finger protein 415)
- HOXA1 (homeobox A1)
- PLXNB3 (plexin B3)
- PDK4 (pyruvate dehydrogenase kinase 4)
- LRRK1 (leucine rich repeat kinase 1)
- FOXC1 (forkhead box C1)
- SCUBE3 (signal peptide, CUB domain and EGF like domain containing 3)
- PWAR5 (Prader Willi/Angelman region RNA 5)
- SLC14A1 (solute carrier family 14 member 1 (Kidd blood group))
- SLC35F6 (solute carrier family 35 member F6)
- MAP3K20 (mitogen-activated protein kinase kinase kinase 20)
- ZNF253 (zinc finger protein 253)
- MTERF4 (mitochondrial transcription termination factor 4)
- LRP3 (LDL receptor related protein 3)
- STAG3L4 (STAG3 cohesin complex component like 4 (pseudogene))
- SNORA21 (small nucleolar RNA, H/ACA box 21)
- BMP15 (bone morphogenetic protein 15)
- CLN6 (CLN6 transmembrane ER protein)
- ZBTB33 (zinc finger and BTB domain containing 33)
- PC (pyruvate carboxylase)
- TAB1 (TGF-beta activated kinase 1 (MAP3K7) binding protein 1)
- FMO4 (flavin containing dimethylaniline monoxygenase 4)
- FBRS (fibrosin)
- ADGRB2 (adhesion G protein-coupled receptor B2)
- ST6GALNAC2 (ST6 N-acetylgalactosaminide alpha-2,6-sialyltransferase 2)
- PAFAH2 (platelet activating factor acetylhydrolase 2)
- ARHGEF28 (Rho guanine nucleotide exchange factor 28)
- MOCS3 (molybdenum cofactor synthesis 3)
- CDK6 (cyclin dependent kinase 6)
- ARHGEF16 (Rho guanine nucleotide exchange factor 16)
- MT1M (metallothionein 1M)
- ITGA10 (integrin subunit alpha 10)
- CRADD (CARD and death domain containing adaptor protein)
- AOPEP (aminopeptidase O (putative))
- KLF13 (KLF transcription factor 13)
- ZNF74 (zinc finger protein 74)
- SULT1B1 (sulfotransferase family 1B member 1)
- AP1AR (adaptor related protein complex 1 associated regulatory protein)
- QSER1 (glutamine and serine rich 1)
- UGT8 (UDP glycosyltransferase 8)
- SLC3A1 (solute carrier family 3 member 1)
- ZNF702P (zinc finger protein 702, pseudogene)
- PAQR6 (progestin and adipoQ receptor family member 6)
- H2AC14 (H2A clustered histone 14)
- SNRPN (small nuclear ribonucleoprotein polypeptide N)
- EEF2KMT (eukaryotic elongation factor 2 lysine methyltransferase)
- NOL10 (nucleolar protein 10)
- LDAF1 (lipid droplet assembly factor 1)
- PLAAT4 (phospholipase A and acyltransferase 4)
- CDON (cell adhesion associated, oncogene regulated)
- PRR7 (proline rich 7, synaptic)

Set: adipiodone-5085
